Organism: Homo sapiens
Source: Harmonizome dataset CM4AI KOLF21J CRISPRi Gene Perturbation Atlas
Set type: gene perturbation
Association: gene-gene perturbation associations by differential expression of gene A following perturbation of gene B
Measurement: gene expression by RNA-seq

Increased expression (248):
C11orf87, GLOD5, LMNTD1, TRPV6, SGPP2, PRH2, LAIR1, CLDN9, GAPDHS, SRGN, CHRNA1, WDR64, GMNC, LRRC38, OLFM4, SDR16C5, TMEM236, CLCNKB, AZIN2, CXCR6, CPSF4L, LMOD3, GJB5, GJB2, CDKN2B,
SKOR1, ARID3C, MS4A4E, SERPINA11, IGFL3, BSND, RAX, INSM2, CASP4, ADTRP, SEC23IP, PAX2, PAX7, GNRH2, LBX2, OXT, B3GNT8, MYO16, MYO1A, ZAP70, OR4D9, ATP1A4, CRYAA, LGI1, OC90,
LYVE1, CEP295NL, GPR22, GRIA2, SHCBP1L, ADAD2, HSPH1, ANKRD34A, BIRC3, GPR151, NMUR1, LOC122455340, ANKRD40CL, ANGPTL8, H3-5, H1-6, SQOR, GIPC3, DDC, NHLH2, RAX2, PLPP4, DIPK1C, GARIN1A, SPMAP1,
LY6S, FAM240A, LY6S-AS1, IRF2-DT, H4C15, SMIM43, SEPTIN12, TEX46, ELOVL3, SLC2A5, ABCA9, PCDHA2, RAET1G, HBA2, SLC22A11, FABP9, NTRK1, HRH4, SLC6A19, LY86, MAP1LC3C, C1orf87, MAL, DYNAP, MOV10L1,
GDF7, PNPLA1, C1QTNF1, TPTE, SCRT2, GOLGA7B, OR8D1, LILRA4, PLOD1, POLD4, S100A14, RETNLB, ANKRD66, LCN1, SLC7A9, TMEM64, CALHM3, CST7, GAGE10, GAL3ST2, NUTM2A, NUTM2B, C9orf50, TOPAZ1, KCNC2,
DCAF12L2, VAX2, PCDHGB2, TRADD, SLC6A13, CYP2D6, ORM2, CAPSL, FAIM2, GPR150, GPR142, SERPINB2, GJC2, RGS4, NTN5, TXN2, CLEC4G, IRGM, CLDN14, PRR23A, VWA3B, ISL1, CCDC73, CFB, B3GAT3,
VTCN1, RNF222, GPD1, LRRC31, BOLA2, IL17B, HSD17B10, FCAR, TLDC2, SMCO1, PRSS21, ST18, NNMT, HES2, HRG, ISLR2, WFDC10A, CIB3, RTP3, CD3E, AMIGO3, HAND1, ZC2HC1B, MMRN1, ARL6IP4,
RBP4, NPRL2, PIWIL4, SSBP4, IRX2, PORCN, WNT4, MAGEE1, RAB10, CCDC200, SNUPN, CAMKK1, COPS3, VASH1, FAM234A, LLPH, TTC12, MFSD12, MAP3K4-AS1, ATP1B3, C8orf76, ZNF132, DES, TKT, HDAC3,
GFUS, STBD1, TNIK, GTPBP6, CAMKK2, ZMYM1, VCF1, SSR2, NPDC1, ZNHIT2, PAPOLG, RPS19, TMCO4, MOV10, CEACAM19, NXPH2, LRRC7, SAMTOR, SCAI, CBX6, VPS53, TOP2A, FAM149B1, NEBL, SPDYE12,
TNS3, EMSY, DDR1, ARL8A, AKNA, CEP120, TSSK3, RDH14, CNNM4, POLR2J, WDR44, RAB29, TRAFD1, KRTCAP3, CNOT7, CENPE, CC2D2B, ETV7, EML3, RPL9, BAZ1B, PDE4B, HNRNPA1

Decreased expression (108):
- PIH1D2 (PIH1 domain containing 2)
- KCTD21 (potassium channel tetramerization domain containing 21)
- SIGLEC10 (sialic acid binding Ig like lectin 10)
- IL17C (interleukin 17C)
- INSYN2B (inhibitory synaptic factor family member 2B)
- FSTL5 (follistatin like 5)
- LRRC61 (leucine rich repeat containing 61)
- KLHL31 (kelch like family member 31)
- CCR6 (C-C motif chemokine receptor 6)
- ZIC4 (Zic family zinc finger 4)
- CHRFAM7A (CHRNA7 (exons 5-10) and FAM7A (exons A-E) fusion)
- COL15A1 (collagen type XV alpha 1 chain)
- MECOM (MDS1 and EVI1 complex locus)
- MRLN (myoregulin)
- TNN (tenascin N)
- BIN2 (bridging integrator 2)
- TMEM45B (transmembrane protein 45B)
- CHADL (chondroadherin like)
- INHBC (inhibin subunit beta C)
- GJA4 (gap junction protein alpha 4)
- DBH (dopamine beta-hydroxylase)
- TBX22 (T-box transcription factor 22)
- SPNS2 (SPNS lysolipid transporter 2, sphingosine-1-phosphate)
- CLNK (cytokine dependent hematopoietic cell linker)
- ANGPTL3 (angiopoietin like 3)
- SPDYE6 (speedy/RINGO cell cycle regulator family member E6)
- SHISA2 (shisa family member 2)
- B3GALNT2 (beta-1,3-N-acetylgalactosaminyltransferase 2)
- AQP4 (aquaporin 4)
- CTSS (cathepsin S)
- SLC4A3 (solute carrier family 4 member 3)
- AMN (amnion associated transmembrane protein)
- CDHR4 (cadherin related family member 4)
- IP6K3 (inositol hexakisphosphate kinase 3)
- ADGRD1 (adhesion G protein-coupled receptor D1)
- HTATSF1 (HIV-1 Tat specific factor 1)
- MARCHF6 (membrane associated ring-CH-type finger 6)
- DNAI7 (dynein axonemal intermediate chain 7)
- TM4SF19 (transmembrane 4 L six family member 19)
- CNR2 (cannabinoid receptor 2)
- CPEB3 (cytoplasmic polyadenylation element binding protein 3)
- SVOP (SV2 related protein)
- C1GALT1 (core 1 synthase, glycoprotein-N-acetylgalactosamine 3-beta-galactosyltransferase 1)
- GDPGP1 (GDP-D-glucose phosphorylase 1)
- OR52A1 (olfactory receptor family 52 subfamily A member 1)
- ZNF233 (zinc finger protein 233)
- DEGS2 (delta 4-desaturase, sphingolipid 2)
- IMPDH1 (inosine monophosphate dehydrogenase 1)
- SLC31A2 (solute carrier family 31 member 2)
- TMED2 (transmembrane p24 trafficking protein 2)
- SCYL2 (SCY1 like pseudokinase 2)
- PCSK5 (proprotein convertase subtilisin/kexin type 5)
- KIZ (kizuna centrosomal protein)
- PYGO2 (pygopus family PHD finger 2)
- GFRA2 (GDNF family receptor alpha 2)
- KIAA1217 (KIAA1217)
- H2AC8 (H2A clustered histone 8)
- ZMYM6 (zinc finger MYM-type containing 6)
- COL26A1 (collagen type XXVI alpha 1 chain)
- ARHGEF37 (Rho guanine nucleotide exchange factor 37)
- TRIM22 (tripartite motif containing 22)
- CCNYL1 (cyclin Y like 1)
- UBE3D (ubiquitin protein ligase E3D)
- TERF2IP (TERF2 interacting protein)
- PGLYRP1 (peptidoglycan recognition protein 1)
- PXDC1 (PX domain containing 1)
- HSBP1L1 (heat shock factor binding protein 1 like 1)
- BHLHE41 (basic helix-loop-helix family member e41)
- FANCG (FA complementation group G)
- SLC26A7 (solute carrier family 26 member 7)
- TASOR2 (transcription activation suppressor family member 2)
- HAX1 (HCLS1 associated protein X-1)
- MERTK (MER proto-oncogene, tyrosine kinase)
- GYS1 (glycogen synthase 1)
- S1PR5 (sphingosine-1-phosphate receptor 5)
- SZT2 (SZT2 subunit of KICSTOR complex)
- MYH3 (myosin heavy chain 3)
- FBXO15 (F-box protein 15)
- DTD1 (D-aminoacyl-tRNA deacylase 1)
- LIPI (lipase I)
- DERL3 (derlin 3)
- KIAA1586 (KIAA1586)
- CTDSPL2 (CTD small phosphatase like 2)
- UBE2M (ubiquitin conjugating enzyme E2 M)
- OXTR (oxytocin receptor)
- SUSD6 (sushi domain containing 6)
- ZNF723 (zinc finger protein 723)
- CPA6 (carboxypeptidase A6)
- ANKS1B (ankyrin repeat and sterile alpha motif domain containing 1B)
- BBX (BBX high mobility group box domain containing)
- TRMT1 (tRNA methyltransferase 1)
- ZFYVE26 (zinc finger FYVE-type containing 26)
- MAGEH1 (MAGE family member H1)
- NSD2 (nuclear receptor binding SET domain protein 2)
- VWA2 (von Willebrand factor A domain containing 2)
- FAM78B (family with sequence similarity 78 member B)
- SIPA1L3 (signal induced proliferation associated 1 like 3)
- MTG2 (mitochondrial ribosome associated GTPase 2)
- PKNOX1 (PBX/knotted 1 homeobox 1)
- TMEM74B (transmembrane protein 74B)
- NATD1 (N-acetyltransferase domain containing 1)
- LINC02983 (long independently transcribed non-coding RNA 2983)
- STAC3 (SH3 and cysteine rich domain 3)
- STPG1 (sperm tail PG-rich repeat containing 1)
- CCDC60 (coiled-coil domain containing 60)
- STAMBP (STAM binding protein)
- HILPDA (hypoxia inducible lipid droplet associated)
- PAM (peptidylglycine alpha-amidating monooxygenase)

Set: MATK
megakaryocyte-associated tyrosine kinase. The protein encoded by this gene has amino acid sequence similarity to Csk tyrosine kinase and has the structural features of the CSK subfamily: SRC homology SH2 and SH3 domains, a catalytic domain, a unique N terminus, lack of myristylation signals, lack of a negative regulatory phosphorylation site, and lack of an autophosphorylation site. This protein is thought to play a significant role in the signal transduction of hematopoietic cells. It is able to phosphorylate and inactivate Src family kinases, and may play an inhibitory role in the control of T-cell proliferation. This protein might be involved in signaling in some cases of breast cancer. Three alternatively spliced transcript variants that encode different isoforms have been described for this gene. [provided by RefSeq, Jul 2008] (NCBI Entrez Gene Database, 4145)
